BRD-K02708799_GSK-1059615_SKBR3_3_h_1.11_um
Homo sapiens, Harmonizome dataset LINCS L1000 CMAP Signatures of Differentially Expressed Genes for Small Molecules

Set type: small molecule perturbation
Association: gene-small molecule associations by differential expression of gene following small molecule perturbation
Measurement: gene expression by L1000 assay

Increased expression (29):
- 1060P11.3
- ADGRG6 (adhesion G protein-coupled receptor G6)
- AHNAK (AHNAK nucleoprotein)
- AKR1B10 (aldo-keto reductase family 1 member B10)
- CCL5 (C-C motif chemokine ligand 5)
- DDIT4 (DNA damage inducible transcript 4)
- DEPTOR (DEP domain containing MTOR interacting protein)
- ENPP2 (ectonucleotide pyrophosphatase/phosphodiesterase 2)
- GOLGA8H (golgin A8 family member H)
- GPNMB (glycoprotein nmb)
- GRB7 (growth factor receptor bound protein 7)
- H1-2 (H1.2 linker histone, cluster member)
- H2AC6 (H2A clustered histone 6)
- H2BC12 (H2B clustered histone 12)
- HERPUD1 (homocysteine inducible ER protein with ubiquitin like domain 1)
- HSP90B1 (heat shock protein 90 beta family member 1)
- KAT6B (lysine acetyltransferase 6B)
- KDM3A (lysine demethylase 3A)
- LGALS1 (galectin 1)
- LUC7L3 (LUC7 like 3 pre-mRNA splicing factor)
- MELK (maternal embryonic leucine zipper kinase)
- OPN3 (opsin 3)
- PEG3 (paternally expressed 3)
- PLCB1 (phospholipase C beta 1)
- PSAP (prosaposin)
- SPARC (secreted protein acidic and cysteine rich)
- SYNM (synemin)
- TMT1A (thiol methyltransferase 1A)
- TXNIP (thioredoxin interacting protein)

Decreased expression (38):
ATP6V1D, C3, CASP2, CCND1, CCND2, CD24, CEACAM1, CEACAM6, CHGB, CHI3L1, CP, CTSZ, CXCL14, DNAJA3, EIF2S1, EIF4E, FHL2, FLRT3, FOXC1, G0S2, GJA1, HIGD1A, KRT19, MICAL2, MMP9,
NNMT, PHLDA1, PPP1R1A, RBP4, SDC4, SOX9, SPINK1, TF, TFPI2, TUBA4A, TXNDC9, VCAM1, ZBTB18
